Organism: Homo sapiens
Source: Enrichr library LINCS L1000 Chem Pert
Set type: genes differentially expressed after treatment with a drug or compound
Resource: https://clue.io/

Up-regulated or higher (166):
ABCA1, ABCC3, AGTPBP1, AHNAK2, AMDHD2, AMIGO2, ANGPT1, ANK3, ANKRD36B, AREG, BCL2A1, BHLHE41, BNIP3L, BTF3, BTG1, C5AR1, CAMLG, CAPRIN2, CBLB, CCNB1IP1, CD44, CD55, CD59, CEMIP, CFD,
CHPT1, CIRBP, CST1, CTSA, CTSB, CTSF, CTSH, CTSK, CUTA, CXCL2, CXCL3, CXCL5, CXCL8, DHRS7, DNAJB2, DSG2, DUSP4, EEF2, EGFR, EIF2S3, EIF3D, EIF3E, EIF3F, EIF3G, EIF3H,
EIF4A2, EIF4B, FBN2, FOLR1, FTH1, FXR1, GPNMB, GPR137B, GPX4, GRN, H2AC25, HBP1, HDAC9, HEBP1, HLA-DPA1, HMGA2, ICAM1, IDS, IFI6, IFITM1, IGBP1, IGF2BP2, IGF2R, IL1B, IMPDH2,
IRS2, ITPR3, JAG1, KDM5A, KIZ, KLC1, KLHL24, LAMA3, LAMB2, LAMC2, LAMP2, LEPROT, LETMD1, LGALS3, LMBRD1, LOC100505650, LPP, LTA4H, LYST, MAB21L1, MACF1, MAF, MAFF, MAP1B, MCOLN1,
MME, MMP1, MXI1, MYC, N4BP2L1, NAP1L1, NCF2, NDRG1, NOP53, NPC1, NPC2, NPIPB3, OPTN, PLEKHA5, PLPP2, POLR1D, PSAP, PTHLH, QARS, RB1CC1, RBM34, RETREG2, RGS10, RIOK3, RNASET2,
RND3, RNMT, RPL14, RPL22, RPL31, RPL36, RPL4, RPS9, RRAGD, SAT1, SCAMP1, SEMA3C, SERINC1, SLC25A6, SNHG32, SOD2, SOX4, SPATA20, SPG11, SPON2, SQSTM1, ST13, SULT1C2, TFPI, TGFBR2,
TIMP2, TLE1, TM4SF1, TNFRSF14, TOMM20, TPM1, TPP1, TREM1, TUBA1A, TUBB2A, TUBB2B, VAT1, VNN1, WNK1, ZNF277, ZNF91

Down-regulated or lower (165):
ACAT2, ADI1, AKAP7, ANP32E, APOBEC3B, AQP3, ASF1B, ASPM, ATAD2, AURKA, AURKB, BARD1, BIRC5, BUB1, CCL19, CCNA2, CCNB2, CCNE2, CCNF, CDC20, CDC25A, CDC45, CDC6, CDC7, CDCA3,
CDCA8, CDH1, CDK1, CDK2, CDKN2C, CDKN3, CENPA, CENPE, CENPF, CENPU, CEP55, CIT, CKS1B, CKS2, CNN3, COL5A1, CRELD2, CXCL9, DBF4, DBI, DDIT4, DEPDC1, DHCR24, DHCR7, DLGAP5,
DSCC1, DTL, EBP, EMP2, ESPL1, EXO1, EZH2, FANCI, FDFT1, FEN1, FOLR1, FOXM1, GABBR2, GBP1, GCLM, GINS1, GINS2, GRIA2, GTSE1, H2AX, H4C3, HAT1, HMGCS1, HMMR, HSPA14,
HSPH1, IDI1, IGFBP4, IGL, INSIG1, ITGAE, KIF11, KIF14, KIF15, KIF18B, KIF20A, KIF23, KIF4A, KPNA2, LIG1, LMNB1, LMNB2, LSM5, MAD2L1, MB, MCAM, MCM10, MELK, MKI67, MLEC,
MSMO1, MYBL1, MYBL2, MYCBP, NCAPG, NCAPG2, NCAPH, NDC80, NEIL3, NEK2, NET1, NNMT, NQO1, NRGN, NTRK2, NUSAP1, OIP5, ORC6, PARP2, PBK, PCLAF, PCNA, PHGDH, PIMREG, PLK1,
PLOD2, POLA2, POLE2, PON2, PPP1R3C, PRC1, PTTG1, RACGAP1, RAD51AP1, RAD51C, RFC3, RFC5, RRM2, SCD, SHCBP1, SKP2, SLC7A5, SMC2, SMC4, SNAP25, SPAG5, SPC25, SUB1, SUV39H1, TACC3,
TECR, TIMELESS, TK1, TMPO, TMT1A, TOP2A, TPX2, TRIP13, TSPAN13, TTK, UBE2C, UBE2S, VRK1, YKT6, ZWINT

Gene set: LJP006 HME1 24H-WYE-125132-3.33
